Organism: Homo sapiens
Source: Harmonizome dataset LINCS L1000 CMAP Signatures of Differentially Expressed Genes for Small Molecules
Set type: small molecule perturbation
Association: gene-small molecule associations by differential expression of gene following small molecule perturbation
Measurement: gene expression by L1000 assay

Increased expression (78):
IGHM, HTRA1, ZCCHC24, SULT1A1, GLRX, HLA-DMA, HLA-DRA, HLA-DQB1, PDGFRA, GPX2, ICAM1, PTEN, HLA-E, AKR1C3, MAGED1, GPR137B, TXNIP, ME1, ROBO1, SCD, MLPH, PBXIP1, OPN3, ALDOC, LIMCH1,
VAT1, LXN, HLA-DPA1, CCNG2, STC2, DDIT4, ITM2C, ATP9A, PGK1, 1060P11.3, SLC6A14, LTBP3, CEACAM6, LGALS8, HLA-DPB1, TSC22D3, RAB31, EFNA1, SOX4, BNIP3, GPC4, CTSA, HLA-DRB1, SPRY1, DUSP4,
KDM3A, ETV1, RALGDS, BNIP3L, ASS1, KRT19, YPEL5, IFITM1, SELENBP1, DUSP1, ACKR3, SDCBP, HNMT, PROS1, GOLGA8A, DUSP6, HPGD, DNAJC12, SLC2A3, FOXO4, ISG15, LGALS3BP, LDLR, CFI, IQGAP2,
MAGED2, VEGFA, TPP1

Decreased expression (59):
TPX2, FABP5, OIP5, TMEM158, CD24, MCM3, GINS2, CCDC86, RRM2, MCM10, CYP1B1, ZWINT, SLC43A3, RFC2, SERPINE1, KCTD12, CDC25A, NOTCH2, AMD1, PEA15, GLIPR1, SPP1, TACSTD2, CDC6, DTL,
NIBAN1, LTF, TEAD4, PCNA, CCNA2, CDC42, NUSAP1, HMGB2, DONSON, SUV39H1, GCH1, ANPEP, CTPS1, GABRP, IGF1, ADRB2, AXL, CEP55, POLE2, FOSL1, FKBP5, FEN1, FAR2, CDC20, MYBL1,
ITGA6, CDK1, ASF1B, CX3CR1, EZH2, CENPU, FABP7, TMEM97, PLK1

Gene list: BRD-K49328571_dasatinib_MDAMB231_24_h_0.04_um
